Set: CPC003 PC3 24H-hexamethylquercetagetin-10.0
Species: Homo sapiens
Database: Enrichr library LINCS L1000 Chem Pert
Set type: genes differentially expressed after treatment with a drug or compound
Resource: https://clue.io/

Up-regulated or higher (8):
- AKT3 (AKT serine/threonine kinase 3)
- ACO2 (aconitase 2)
- ZNRF4 (zinc and ring finger 4)
- ZNF839 (zinc finger protein 839)
- ZNF84 (zinc finger protein 84)
- POLR1HASP (POLR1H antisense, pseudogene)
- CORO1A (coronin 1A)
- ZP2 (zona pellucida glycoprotein 2)

Down-regulated or lower (13):
ATF1, CFAP68, CIZ1, CLTA, COIL, HNRNPH3, IDUA, NFIB, NMI, OR10J1, PWP1, RASA1, RENBP
